Organism: Mus musculus (genes given as human orthologs)
Source: Harmonizome dataset GEO Signatures of Differentially Expressed Genes for Transcription Factor Perturbations
Set type: transcription factor perturbation
Association: gene-transcription factor associations by differential expression of gene following perturbation of transcription factor
Measurement: gene expression by microarray

Increased expression (34):
- C17orf107 (chromosome 17 open reading frame 107)
- HRNR (hornerin)
- ZBTB44 (zinc finger and BTB domain containing 44)
- NDUFA9 (NADH:ubiquinone oxidoreductase subunit A9)
- MLLT3 (MLLT3 super elongation complex subunit)
- TEKT3 (tektin 3)
- SUCLG2 (succinate-CoA ligase GDP-forming subunit beta)
- PRRC2B (proline rich coiled-coil 2B)
- RB1CC1 (RB1 inducible coiled-coil 1)
- SLC35H1 (solute carrier family 35 member H1)
- BTC (betacellulin)
- TRIP6 (thyroid hormone receptor interactor 6)
- FAM124A (family with sequence similarity 124 member A)
- KRTAP9-1 (keratin associated protein 9-1)
- GPR61 (G protein-coupled receptor 61)
- TMEM184A (transmembrane protein 184A)
- HSPA13 (heat shock protein family A (Hsp70) member 13)
- MBP (myelin basic protein)
- TOR3A (torsin family 3 member A)
- KCTD4 (potassium channel tetramerization domain containing 4)
- MORC3 (MORC family CW-type zinc finger 3)
- SP5 (Sp5 transcription factor)
- ERMARD (ER membrane associated RNA degradation)
- NRG3 (neuregulin 3)
- CDC45 (cell division cycle 45)
- PRRX2 (paired related homeobox 2)
- KRTAP10-10 (keratin associated protein 10-10)
- ZBTB20 (zinc finger and BTB domain containing 20)
- TMEM185B (transmembrane protein 185B)
- STX3 (syntaxin 3)
- ATP6V1B2 (ATPase H+ transporting V1 subunit B2)
- PRKAB2 (protein kinase AMP-activated non-catalytic subunit beta 2)
- RUNDC1 (RUN domain containing 1)
- GATA3 (GATA binding protein 3)

Decreased expression (38):
ZFP2, FAM120AOS, RCBTB2, PLOD1, BPHL, TFAM, GPR62, SLC35F1, DOCK9, ARHGEF2, MICU2, SULT1E1, PEX13, ASB1, USH2A, NCAPH2, EXOC5, STPG4, ZNF7, SMARCA4, LRFN3, TFF1, PCID2, MRPL38, TTC21A,
ELK4, CLDN7, FZR1, NIBAN1, SCARA5, TP53BP2, STIP1, C16orf46, RECQL, ATPAF1, CDH8, LTA4H, WRN

Gene list: stat3_18500982_mesc_gof_mouse_gpl83_gds3446
Study: GDS3446
Link: http://www.ncbi.nlm.nih.gov/geo/query/acc.cgi?acc=GDS3446
